Organism: Homo sapiens
Source: Enrichr library LINCS L1000 Chem Pert
Set type: genes differentially expressed after treatment with a drug or compound
Resource: https://clue.io/

Up-regulated or higher (65):
- AAGAB (alpha and gamma adaptin binding protein)
- AHCYL2 (adenosylhomocysteinase like 2)
- ARSD (arylsulfatase D)
- ASGR2 (asialoglycoprotein receptor 2)
- ATF2 (activating transcription factor 2)
- ATF5 (activating transcription factor 5)
- ATP5PF (ATP synthase peripheral stalk subunit F6)
- ATXN1 (ataxin 1)
- BABAM1 (BRISC and BRCA1 A complex member 1)
- BIN3-IT1 (BIN3 intronic transcript 1)
- BRCA2 (BRCA2 DNA repair associated)
- BTF3P11 (basic transcription factor 3 pseudogene 11)
- DEFB1 (defensin beta 1)
- DYNC1LI2 (dynein cytoplasmic 1 light intermediate chain 2)
- EPS8 (EGFR pathway substrate 8, signaling adaptor)
- GPD2 (glycerol-3-phosphate dehydrogenase 2)
- HMGA2 (high mobility group AT-hook 2)
- IGHMBP2 (immunoglobulin mu DNA binding protein 2)
- IL12A (interleukin 12A)
- IL16 (interleukin 16)
- IMPG1 (interphotoreceptor matrix proteoglycan 1)
- INTS9 (integrator complex subunit 9)
- ITGB3 (integrin subunit beta 3)
- ITGBL1 (integrin subunit beta like 1)
- ITPKC (inositol-trisphosphate 3-kinase C)
- KAT7 (lysine acetyltransferase 7)
- KCND3 (potassium voltage-gated channel subfamily D member 3)
- KCNQ2 (potassium voltage-gated channel subfamily Q member 2)
- KDM4A (lysine demethylase 4A)
- KHDRBS3 (KH RNA binding domain containing, signal transduction associated 3)
- LHCGR (luteinizing hormone/choriogonadotropin receptor)
- LOC100170939
- METTL4 (methyltransferase 4, N6-adenosine)
- MPP3 (MAGUK p55 scaffold protein 3)
- MRM2 (mitochondrial rRNA methyltransferase 2)
- NOC2L (NOC2 like nucleolar associated transcriptional repressor)
- NOX1 (NADPH oxidase 1)
- NPBWR2 (neuropeptides B and W receptor 2)
- NPEPL1 (aminopeptidase like 1)
- NPRL3 (NPR3 like, GATOR1 complex subunit)
- NR3C1 (nuclear receptor subfamily 3 group C member 1)
- NR4A3 (nuclear receptor subfamily 4 group A member 3)
- NRXN2 (neurexin 2)
- PCLAF (PCNA clamp associated factor)
- PIP4K2A (phosphatidylinositol-5-phosphate 4-kinase type 2 alpha)
- PKLR (pyruvate kinase L/R)
- PMP22 (peripheral myelin protein 22)
- PMPCA (peptidase, mitochondrial processing subunit alpha)
- PPP2R5D (protein phosphatase 2 regulatory subunit B'delta)
- PRKX (protein kinase cAMP-dependent X-linked catalytic subunit)
- PRY (PTPN13 like Y-linked)
- REEP4 (receptor accessory protein 4)
- RPA1 (replication protein A1)
- RPAP1 (RNA polymerase II associated protein 1)
- RREB1 (ras responsive element binding protein 1)
- ST3GAL6 (ST3 beta-galactoside alpha-2,3-sialyltransferase 6)
- SYNRG (synergin gamma)
- TAS2R4 (taste 2 receptor member 4)
- TBC1D1 (TBC1 domain family member 1)
- TCF12 (transcription factor 12)
- TJAP1 (tight junction associated protein 1)
- WFDC8 (WAP four-disulfide core domain 8)
- WNT7A (Wnt family member 7A)
- WSB2 (WD repeat and SOCS box containing 2)
- ZNF132 (zinc finger protein 132)

Down-regulated or lower (60):
ACOT9, ACYP2, ANK2, APBB2, ARHGAP25, ARID1A, ARID5A, ATXN3, BCLAF1, BCR, BRD7, BTC, CA12, CALM1, CALU, CD59, CD6, CD69, CEACAM5, CENPC, CEP83, CGREF1, CHEK1, CHRNA4, COL8A1,
CORO1A, COX7C, CPNE6, CTBS, DENR, DHRS2, DYRK1B, EDA, EML3, EPS8L2, ESS2, ESYT1, ETAA1, FAM149B1, FAM163A, GNA11, GRID2, H4C4, HADHB, HFE, LINC00574, MEST, PIGB, PLEKHH3, PRKACA,
PSMC6, PTK2B, PUM2, PVRIG, RITA1, SMNDC1, TMEM242, TSEN2, UBE3B, ZNF395

Gene list: CPC016 NPC 24H-pp 1-10.0
